MAPK13 knockdown 96h HCC515
Homo sapiens, Enrichr library L1000 Kinase and GPCR Perturbations

Set type: genes differentially expressed after knockdown, knockout, mutation or overexpression of the named gene
Resource: https://clue.io/

Up-regulated or higher (300):
ABCB11, ABHD18, ABLIM1, ABO, ADAM7, ADAMTS20, ADRA1A, AGBL3, AKIRIN2-AS1, ANKRD36BP2, AP4E1, APOE, APOF, ARAP1, ARL4D, ARNT, ART4, ASCL2, ATP2B3, ATP6V0A2, ATXN3, AURKB, BAIAP2L2, BCO1, C5AR2,
CACNA1G, CADM4, CANT1, CARF, CATSPERB, CBX3, CCDC144A, CCT8, CCT8L2, CCZ1B, CDH11, CDH20, CDY1, CEBPZ, CEP152, CEP43, CFAP43, CHRNA10, CHRNB3, CHRNB4, CLCC1, CLSPN, CMKLR2, CNGB1, COQ8A,
CPT1A, CPVL, CR1, CRHR2, CSNK2A1, CTAGE1, CTBP2, DAP, DBH, DDAH1, DDR1-DT, DEFB126, DELEC1, DKFZP434C153, DLX4, DMC1, DMP1, DNAAF11, DNAH2, DNAJB6, DOCK5, DUSP8, E2F1, EDDM3A, EEA1,
EFCC1, ELOA2, EPCIP, ERCC2, EVI5, EXOC6B, EXTL1, EZH1, F2RL3, FAABTP, FAM13C, FAM149B1, FAM186A, FAM224A, FANCC, FBXO4, FBXW10B, FCGR1A, FCHSD2, FETUB, FGD2, FGF18, FGF20, FIRRM, FKBP4,
FLJ11292, FLJ21369, GAD2, GAL, GAN, GAPDH, GCKR, GCM2, GFM1, GJA9, GLP2R, GLRA3, GP6, GPLD1, GPR15, GPR176, GPR37L1, GTPBP10, H4C1, HCG4B, HERC4, HMGCR, HOXB9, HUWE1, HYAL4,
IFNA10, IFNA5, INSIG1, INSL6, ITPK1, JAK3, KCNB2, KCNJ10, KDM4D, KIF24, KLHL20, KLHL28, KLHL35, KNL1, KRT36, LCAT, LGALS13, LHCGR, LOC100127886, LOC100505960, LOC57399, LOC647070, LPAL2, LRRC3, LRRC37A3,
MAGEB3, MAGEB4, MAP3K13, MASP2, MAST2, MATN4, MBD1, MBL1P, MCF2, MCF2L2, MCM3AP, MCPH1, MGC13053, MIA2, MINDY2, MLL4, MLNR, MROH9, MRTFA, MSH3, MTERF4, MTMR7, MTOR, MTRF1L, MYCNOS,
MYH4, MYO1B, MYO7B, MYRF, NCKIPSD, NDUFA3, NF1, NKX3-2, NOX3, NPHP1, NPR3, NPVF, NSUN7, OCM2, OPRM1, OR10H2, OR2B2, OR3A2, OSBPL7, OTUD7B, P2RX3, PAX4, PCDH11X, PCDHB17P, PCLAF,
PDCD6, PHF20, PLOD3, POLR1F, POU3F4, PPARA, PPEF2, PPIAL4A, PRG4, PRICKLE3, PRO2012, PRX, PTPN21, PTPRD, RAB40A, RAB9BP1, RAD52, RARS2, RAVER2, RBM41, RBMS2, RCOR1, RELB, RFX3, RIMS1,
ROCK1, RPL7, RSL24D1, SCARB1, SCN11A, SEC22A, SENP3, SHH, SLC12A4, SLC13A1, SLC22A7, SLC25A30, SMIM14, SOX30, SPACA1, SPACA9, SPAM1, SPATA1, SPATA31C2, SPATA6L, SPIDR, SPO11, SPOUT1, SPTBN5, SRD5A3,
STAT5B, STIP1, SYCE1L, TAAR5, TAS2R14, TAS2R9, TBC1D22B, TET3, TEX12, THAP9, THNSL1, TIGD6, TLR4, TLX2, TMEM165, TMOD2, TRGV5, TRIB3, TRIM48, TRMT44, TRPC5, TTPA, TTTY2, TUBB4A, UBA6,
UGT2B15, ULBP1, USP22, USP49, USP6NL, VCAN, VENTX, VENTXP1, VHL, VPS16, VPS50, WARS2, XYLB, ZBTB33, ZNF157, ZNF214, ZNF224, ZNF362, ZNF391, ZNF440, ZNF613, ZNF674, ZNF80, ZNF81, ZSCAN31

Down-regulated or lower (300):
ABCB8, ABCB9, ABCC8, ABCF3, ABHD8, ABI2, ACKR2, ADAM19, ADAM20, ADCY1, ADM2, ADRB3, AGFG2, AMELY, ANGPT4, ANXA2P3, AOPEP, AP4S1, APPL1, ARFRP1, ARHGAP6, ARMC6, ARR3, ASIC3, ASMTL-AS1,
ATXN8OS, AUNIP, BARX2, BMP8A, BPY2, BST1, BTRC, C1orf21, CACTIN, CAMTA1, CARD9, CATSPERG, CAV3, CCDC7, CD226, CDC14A, CDC45, CDH7, CDK13, CDKN2A-AS1, CDX4, CENPO, CETN1, CFAP74, CHRNB1,
CHRNE, CKAP2, CKLF, CLDN11, CMC4, CNOT2, COL19A1, COQ7, CPLANE2, CRACDL, CRADD, CRTC1, CRX, CRYBB3, CRYGA, CSN3, CST8, CYLC1, DAD1, DCAF15, DCC, DDX47, DDX49, DGCR5, DKFZP434A062,
DLGAP1, DLGAP2, DNAJA3, DNAJC8, DOCK6, DPF3, DPYSL4, DUS4L, DUSP13B, DYNC1LI2, EDA2R, EFNB1, EIF4ENIF1, EMC1, ETV5, FAM110D, FAM174B, FBXL18, FBXO41, FBXO42, FBXO9, FGF23, FGFR1, FHL3, FLJ20712,
FOXL1, FRS3, FXR2, FZD8, GABRB2, GCGR, GIPR, GLG1, GNRH2, GPATCH3, GPN2, GPR107, GPR25, GPR35, GPR4, GPR50, GRIK1, GRIN2C, GRM4, GTF2A2, GUCA1B, GUCY2D, HEATR3, HEYL, HOXC11,
HOXD9, HRH3, HSD17B3, HTR1A, HTR1B, HTR4, HTR7P1, HYDIN, IBA57, IL22, IL3, IL36A, IL7, IMMT, ING2, INTS11, IPPK, IRGC, JUN, KCNAB3, KCNK7, KCNQ3, KIR2DL2, KIR3DL3, KRT18,
KRT19P2, KRT32, KRT35, KRT76, KRT8, KSR1, LENEP, LHX5, LIM2, LINC01565, LOC100130741, LOC100294145, LOC282997, LOC441601, LRCH3, LRRC40, LYZL6, MAGEC2, MAPK11, MAPK13, MC3R, MED31, MFAP1, MIR600HG, MLN,
MON2, MRPS18A, MRPS18C, MTHFR, MTNR1B, MUSK, MUTYH, MYO19, NCAPH2, NDOR1, NECTIN1, NOVA2, NPFFR1, NPHS1, NPPA, NRF1, NRG2, NRP1, OAZ3, OR10C1, OR1D2, OR2H2, OR7A17, OR7C1, P2RX6,
P2RY4, PANK4, PARP2, PAX7, PAX9, PCDHGA3, PCDHGC3, PDIA6, PEG10, PGK2, PI4KB, PKD2L1, POLR3F, PPFIA3, PPP2R2D, PRDM16, PRPS1L1, PRSS8, PSD, PSMD13, QRICH1, RAB28, RABL3, RARA, RASA3,
RDH8, RETREG2, RFPL2, RHD, RIMS2, RLF, RNPEPL1, RPL23, RPL23AP53, RPL27, RPL35, RPL9, RPS27, RPS3A, RSPH6A, RTN2, SAFB2, SAGE1, SAP130, SAP18, SCIN, SCN5A, SCNN1D, SEMA4C, SFMBT1,
SGF29, SH2B1, SH3GL1, SH3TC2, SHCBP1L, SIRT6, SLC20A2, SLC24A2, SLC28A1, SLC35A1, SLC35F2, SLC41A3, SNAI1, SOCS3, SOX21, SRSF10, SSX3, SSX5, ST8SIA2, STEAP3, STMN1, SZRD1, TBL1Y, TEX28, THAP4,
TLE6, TMCO1, TMED1, TMEM121, TMF1, TP53AIP1, TRIM62, TSPY1, TTC21B, UBN1, VWA7, WDR4, ZBP1, ZBTB17, ZBTB39, ZBTB7A, ZC3H15, ZDHHC6, ZFP2, ZNF132, ZNF16, ZNF253, ZNF688, ZNF79, ZP2
